Cysteamine (hydrochloride)_SW48
Homo sapiens, Harmonizome dataset Tahoe Therapeutics Tahoe 100M Perturbation Atlas

Cysteamine (hydrochloride) perturbation in SW48 cell line (Tahoe Therapeutics)

Set type: drug perturbation
Association: gene-drug perturbation associations by differential expression of gene following drug perturbation
Measurement: gene expression by RNA-seq

Increased expression (100):
- AREG (amphiregulin)
- HSP90AA1 (heat shock protein 90 alpha family class A member 1)
- HSPA8 (heat shock protein family A (Hsp70) member 8)
- ATXN1 (ataxin 1)
- IMMP2L (inner mitochondrial membrane peptidase subunit 2)
- SLC2A1 (solute carrier family 2 member 1)
- ITGA2 (integrin subunit alpha 2)
- SNX9 (sorting nexin 9)
- EZR (ezrin)
- EEF2 (eukaryotic translation elongation factor 2)
- FHIP1A (FHF complex subunit HOOK interacting protein 1A)
- KMT2C (lysine methyltransferase 2C)
- DOCK5 (dedicator of cytokinesis 5)
- TSC22D2 (TSC22 domain family member 2)
- RPL3 (ribosomal protein L3)
- PABPC1 (poly(A) binding protein cytoplasmic 1)
- EGFR (epidermal growth factor receptor)
- CPOX (coproporphyrinogen oxidase)
- SIPA1L1 (signal induced proliferation associated 1 like 1)
- KTN1 (kinectin 1)
- SERPINB1 (serpin family B member 1)
- FHIT (fragile histidine triad diadenosine triphosphatase)
- MT2A (metallothionein 2A)
- PRELID2 (PRELI domain containing 2)
- ACTG1 (actin gamma 1)
- EGR1 (early growth response 1)
- ZNRF3 (zinc and ring finger 3)
- CENPF (centromere protein F)
- NAV2 (neuron navigator 2)
- POTEF (POTE ankyrin domain family member F)
- EPHA2 (EPH receptor A2)
- GPHN (gephyrin)
- SLTM (SAFB like transcription modulator)
- ANKRD12 (ankyrin repeat domain 12)
- TGFBR2 (transforming growth factor beta receptor 2)
- POLR2A (RNA polymerase II subunit A)
- HIVEP2 (HIVEP zinc finger 2)
- CCSER1 (coiled-coil serine rich protein 1)
- FHL2 (four and a half LIM domains 2)
- FAT1 (FAT atypical cadherin 1)
- YAP1 (Yes1 associated transcriptional regulator)
- NR4A2 (nuclear receptor subfamily 4 group A member 2)
- VMP1 (vacuole membrane protein 1)
- BRD2 (bromodomain containing 2)
- EEF1G (eukaryotic translation elongation factor 1 gamma)
- SORL1 (sortilin related receptor 1)
- ACTN4 (actinin alpha 4)
- ITGB1 (integrin subunit beta 1)
- DSCAM (DS cell adhesion molecule)
- HNRNPA1 (heterogeneous nuclear ribonucleoprotein A1)
- PTPRG (protein tyrosine phosphatase receptor type G)
- FLNA (filamin A)
- APLP2 (amyloid beta precursor like protein 2)
- MYH9 (myosin heavy chain 9)
- SPATS2L (spermatogenesis associated serine rich 2 like)
- UBA6 (ubiquitin like modifier activating enzyme 6)
- MIDEAS (mitotic deacetylase associated SANT domain protein)
- KDM6B (lysine demethylase 6B)
- USP6NL (USP6 N-terminal like)
- PARD3 (par-3 family cell polarity regulator)
- RNF43 (ring finger protein 43)
- RPL37A (ribosomal protein L37a)
- BIRC3 (baculoviral IAP repeat containing 3)
- YWHAZ (tyrosine 3-monooxygenase/tryptophan 5-monooxygenase activation protein zeta)
- PHLDA1 (pleckstrin homology like domain family A member 1)
- MPP2 (MAGUK p55 scaffold protein 2)
- RPLP2 (ribosomal protein lateral stalk subunit P2)
- SLMAP (sarcolemma associated protein)
- ZNF292 (zinc finger protein 292)
- SAMD4A (sterile alpha motif domain containing 4A)
- MBNL1 (muscleblind like splicing regulator 1)
- GCLC (glutamate-cysteine ligase catalytic subunit)
- BBX (BBX high mobility group box domain containing)
- TXNIP (thioredoxin interacting protein)
- SEPTIN9 (septin 9)
- HSP90AB1 (heat shock protein 90 alpha family class B member 1)
- ARL15 (ARF like GTPase 15)
- PCBP2 (poly(rC) binding protein 2)
- RPS19 (ribosomal protein S19)
- ERO1A (endoplasmic reticulum oxidoreductase 1 alpha)
- SDC4 (syndecan 4)
- RPS2 (ribosomal protein S2)
- SH3RF2 (SH3 domain containing ring finger 2)
- KDM6A (lysine demethylase 6A)
- TOP2A (DNA topoisomerase II alpha)
- MAN1A1 (mannosidase alpha class 1A member 1)
- LRBA (LPS responsive beige-like anchor protein)
- SPTBN1 (spectrin beta, non-erythrocytic 1)
- PLAUR (plasminogen activator, urokinase receptor)
- HILPDA (hypoxia inducible lipid droplet associated)
- ZFAND3 (zinc finger AN1-type containing 3)
- SPRED2 (sprouty related EVH1 domain containing 2)
- RALGPS2 (Ral GEF with PH domain and SH3 binding motif 2)
- ITGA6 (integrin subunit alpha 6)
- ASPH (aspartate beta-hydroxylase)
- SLCO4A1 (solute carrier organic anion transporter family member 4A1)
- MGAT5 (alpha-1,6-mannosylglycoprotein 6-beta-N-acetylglucosaminyltransferase)
- EIF4A1 (eukaryotic translation initiation factor 4A1)
- NFKBIA (NFKB inhibitor alpha)
- PKP4 (plakophilin 4)

Decreased expression (100):
- CD55 (CD55 molecule (Cromer blood group))
- HSPA5 (heat shock protein family A (Hsp70) member 5)
- PTMA (prothymosin alpha)
- IER3 (immediate early response 3)
- HSP90B1 (heat shock protein 90 beta family member 1)
- HDAC2 (histone deacetylase 2)
- RPS24 (ribosomal protein S24)
- FERMT1 (FERM domain containing kindlin 1)
- LAMB3 (laminin subunit beta 3)
- LMO7 (LIM domain 7)
- KLF5 (KLF transcription factor 5)
- SERINC5 (serine incorporator 5)
- IGFBP3 (insulin like growth factor binding protein 3)
- CANX (calnexin)
- KRT18 (keratin 18)
- VCL (vinculin)
- FRAS1 (Fraser extracellular matrix complex subunit 1)
- GPRC5A (G protein-coupled receptor class C group 5 member A)
- RPL35A (ribosomal protein L35a)
- RPL4 (ribosomal protein L4)
- NPM1 (nucleophosmin 1)
- KLF3 (KLF transcription factor 3)
- MTAP (methylthioadenosine phosphorylase)
- FLOT1 (flotillin 1)
- SCD (stearoyl-CoA desaturase)
- TMEM123 (transmembrane protein 123)
- LDHA (lactate dehydrogenase A)
- MDM2 (MDM2 proto-oncogene)
- MTHFD1L (methylenetetrahydrofolate dehydrogenase (NADP+ dependent) 1 like)
- RSL1D1 (ribosomal L1 domain containing 1)
- PERP (p53 apoptosis effector related to PMP22)
- RPL34 (ribosomal protein L34)
- LAMA4 (laminin subunit alpha 4)
- DSPP (dentin sialophosphoprotein)
- SERPINB5 (serpin family B member 5)
- CCND1 (cyclin D1)
- TMSB10 (thymosin beta 10)
- GDF15 (growth differentiation factor 15)
- FMN1 (formin 1)
- SLC25A36 (solute carrier family 25 member 36)
- EIF3E (eukaryotic translation initiation factor 3 subunit E)
- ARFGEF2 (ARF guanine nucleotide exchange factor 2)
- ZBTB7C (zinc finger and BTB domain containing 7C)
- RPL23 (ribosomal protein L23)
- RCOR1 (REST corepressor 1)
- RAB10 (RAB10, member RAS oncogene family)
- OXSR1 (oxidative stress responsive kinase 1)
- IARS1 (isoleucyl-tRNA synthetase 1)
- TPT1 (tumor protein, translationally-controlled 1)
- HSPD1 (heat shock protein family D (Hsp60) member 1)
- OSBPL3 (oxysterol binding protein like 3)
- GAREM1 (GRB2 associated regulator of MAPK1 subtype 1)
- TOP1 (DNA topoisomerase I)
- EPCAM (epithelial cell adhesion molecule)
- S100A6 (S100 calcium binding protein A6)
- TAF1D (TATA-box binding protein associated factor, RNA polymerase I subunit D)
- LMAN1 (lectin, mannose binding 1)
- RPL6 (ribosomal protein L6)
- ILF3 (interleukin enhancer binding factor 3)
- CCT8 (chaperonin containing TCP1 subunit 8)
- GFPT1 (glutamine--fructose-6-phosphate transaminase 1)
- GPC5 (glypican 5)
- RPL7 (ribosomal protein L7)
- IRF2BP2 (interferon regulatory factor 2 binding protein 2)
- TKT (transketolase)
- CDK13 (cyclin dependent kinase 13)
- DSC3 (desmocollin 3)
- RPL12 (ribosomal protein L12)
- ITPKC (inositol-trisphosphate 3-kinase C)
- AOPEP (aminopeptidase O (putative))
- LRPPRC (leucine rich pentatricopeptide repeat containing)
- TUBB (tubulin beta class I)
- CALR (calreticulin)
- RPS25 (ribosomal protein S25)
- CTDSPL (CTD small phosphatase like)
- RPS27A (ribosomal protein S27a)
- COPB1 (coat protein complex I subunit beta 1)
- KDM3A (lysine demethylase 3A)
- DDX5 (DEAD-box helicase 5)
- OXR1 (oxidation resistance 1)
- NPR2 (natriuretic peptide receptor 2)
- NEMF (nuclear export mediator factor)
- HM13 (histocompatibility minor 13)
- HNRNPU (heterogeneous nuclear ribonucleoprotein U)
- COMMD10 (COMM domain containing 10)
- FAM3C (FAM3 metabolism regulating signaling molecule C)
- GNPNAT1 (glucosamine-phosphate N-acetyltransferase 1)
- MARS1 (methionyl-tRNA synthetase 1)
- ST13 (ST13 Hsp70 interacting protein)
- COPB2 (coat protein complex I subunit beta 2)
- PRKDC (protein kinase, DNA-activated, catalytic subunit)
- ESYT2 (extended synaptotagmin 2)
- EIF2S1 (eukaryotic translation initiation factor 2 subunit alpha)
- DSG2 (desmoglein 2)
- TRAM1 (translocation associated membrane protein 1)
- MDH2 (malate dehydrogenase 2)
- RACK1 (receptor for activated C kinase 1)
- CCT4 (chaperonin containing TCP1 subunit 4)
- RPLP0 (ribosomal protein lateral stalk subunit P0)
- PDIA4 (protein disulfide isomerase family A member 4)
